Organism: Rattus norvegicus
Source: Enrichr library DrugMatrix
Set type: genes differentially expressed in rat or human cells and tissues after a compound
Resource: https://ntp.niehs.nih.gov/drugmatrix/

Up-regulated or higher (49):
- Dlat (dihydrolipoamide S-acetyltransferase)
- Myadm (myeloid-associated differentiation marker)
- RGD1565157
- Prps1 (phosphoribosyl pyrophosphate synthetase 1)
- Ifrd1 (interferon-related developmental regulator 1)
- Ywhag (tyrosine 3-monooxygenase/tryptophan 5-monooxygenase activation protein, gamma)
- Srxn1 (sulfiredoxin 1)
- Prelid1 (PRELI domain containing 1)
- Pdlim1 (PDZ and LIM domain 1)
- Hspa5 (heat shock protein family A (Hsp70) member 5)
- Smim14 (small integral membrane protein 14)
- Aldh3a2 (aldehyde dehydrogenase 3 family, member A2)
- Zfp36l1 (zinc finger protein 36, C3H type-like 1)
- Hmga2 (high mobility group AT-hook 2)
- Sypl1 (synaptophysin-like 1)
- Hmox1 (heme oxygenase 1)
- Iars1 (isoleucyl-tRNA synthetase 1)
- Eef1b2 (eukaryotic translation elongation factor 1 beta 2)
- Acta1 (actin, alpha 1, skeletal muscle)
- Acta2 (actin alpha 2, smooth muscle)
- Pdia4 (protein disulfide isomerase family A, member 4)
- Dio3 (iodothyronine deiodinase 3)
- Hspa8 (heat shock protein family A (Hsp70) member 8)
- Map2k5 (mitogen activated protein kinase kinase 5)
- Txn1 (thioredoxin 1)
- Rps20 (ribosomal protein S20)
- Atp5mc3 (ATP synthase membrane subunit c locus 3)
- Cltc (clathrin heavy chain)
- Abcf1 (ATP binding cassette subfamily F member 1)
- Atf3 (activating transcription factor 3)
- Rps6 (ribosomal protein S6)
- Arf4 (ARF GTPase 4)
- Glod5 (glyoxalase domain containing 5)
- Mgat3 (beta-1,4-mannosyl-glycoprotein 4-beta-N-acetylglucosaminyltransferase)
- Tnf (tumor necrosis factor)
- Rpl6 (ribosomal protein L6)
- Ccng1 (cyclin G1)
- Dennd5a (DENN domain containing 5A)
- Dot1l (DOT1 like histone lysine methyltransferase)
- Gstp1 (glutathione S-transferase pi 1)
- Sdcbp (syndecan binding protein)
- Pgap6 (post-GPI attachment to proteins 6)
- Popdc2 (popeye domain cAMP effector 2)
- Hspb8 (heat shock protein family B (small) member 8)
- Puf60 (poly-U binding splicing factor 60)
- Btg2 (BTG anti-proliferation factor 2)
- Pacc1 (proton activated chloride channel 1)
- Stk10 (serine/threonine kinase 10)
- Inhbe (inhibin subunit beta E)

Down-regulated or lower (551):
Minpp1 Fam3a Psmb10 Paics Manf Pkp2 Apoe Gnpnat1 Nek7 Fam98a Eif3h Cuta Cideb Psmd4 Lsr Rnf130 Cycs UGT1A6 Psmd3 Cyb5a Rps17 Lhpp Dohh LOC685548 Rack1
Pnrc2 Derl1 Adi1 Sod1 Psmc1 Swi5 Slc66a3 Atp5mc2 Hexa Polr2g Gnai3 Smpd1 Fabp7 Clns1a Osbpl9 Snw1 Cdh1 Aifm1 Psmc5 Parl Psmd5 Dcakd Gstm1 Med10 Cd1d1
Mrps35 Plpp5 Gc Cox19 Rpl32 Pabir1 Rhoa Kdelr2 Abhd2 Tacr1 Ppfibp1 Osgin1 Coa5 Atp6ap2 Cpb2 Dync1li2 Oser1 Ndufb5 LOC100125365 Parp16 Sh3bgr Gsta2 Zwint Trappc13 Ldha
Osbp Wdr83os Tmed10 Babam1 Cxcl16 Hnrnpf Eif4g2 Wsb2 Mrpl41 Wbp1l Zfp598 Tmem126a Mgat4b Abcb11 Acot9 Rheb Adsl Phb2 Dstn Stat3 Xpo1 Kdelr1 Mrpl17 Alb Ppp2cb
Pmm2 Tpm4 Dync1i2 Smad5 Sdf4 Eif2s1 Gtf2h5 Fbxw5 Casp4 Kti12 Lamp1 Vdac3 Ccdc12 Ccz1 Mbd3 Diaph1 Churc1 Tmem223 Atp5po Pdk1 RGD1564906 Fkbp11 Tagln2 Mtx2 Commd9
Mpnd Hsd17b6 Adm Copb2 Tceal9 Arf5 Urah Ythdf3 Slc22a18 Il1rap Tm4sf4 Psme1 Tcp1 LOC689601 Rbm10 Cyp2c11 Yrdc Znrf1 Adora3 Psmc4 Ubl3 Adtrp Cisd1 Mrpl30 Smagp
Insig2 Spp2 RGD1563521 Kcna2 Mal2 A2m Abcb6 Pgrmc1 Papola Plcg1 Ddx42 Use1 Sephs2 C1h11orf98 Wdr13 Apcs Herpud1 Ttc1 Lamtor1 Cdv3l1 Adss2 Slc40a1 Arl2bp Cyp3a18 Glul
Ppdpf C9 Tubb4b Sorbs2 Polr1h Slc3a2 Sptbn1 Tmem176a Xpo7 Sec11c Cdc50a Klf6 Abcf2 Akt1 Rab24 Msrb1 Hprt1 Nudt21 Cul3 Eif2d Pfdn5 Psmd2 Lage3 Vmp1 Nme2
Akr1a1 Serpina3n Ugt2b15 Nubp1 Coprs Tpp1 Mif Amfr Echdc1 Zbtb7a Lamtor2 Mrpl28 Pop5 Slc48a1 Cyp1a2 Ndufa5 Vps25 Pttg1ip Sdf2l1 Tprg1l Btf3 Dusp3 S100a16 Pon1 Ugp2
Snrnp27 Tpt1 Atp5f1a Babam2 Mfn2 Rbp1 Cp Bsg Vangl1 Shfl Apoa2 Comt Guk1 Cbx5 Serp1 Nob1 Mrfap1 F10 Cox17 Ndufb7 Suclg1 Myh9 Alkbh3 Tspan31 Sephs1
Fth1 C13h1orf115 Epcam Ints13 LOC120102456 Sms Lcat Ciao2b Tagln Ccdc86 Hadhb Ninj1 Usp14 Rps11 Serpina3c Gbe1 Cnot8 Ebpl Dynll1 Ndfip1 Dnajc8 Ipo4 Pgls Rnf114 Tfrc
Selenoh Ybx3 Ap3m1 Ube2v2 Nupr1 Pdcd6 Slc31a2 Psmc2 Rpl39 Nek6 Lgals3 Rpl10a Pgap2 Pitrm1 Camk1 Kat2b Cnp Ttc13 Cbr4 Cr1l Selenop Stt3b Cacybp Golga7 Dek
Pnrc1 Ing4 Cfap20 Arl6 Pip4p2 Rmnd5a Dars1 Nipsnap3a Hrg Selenbp1 Stap2 Lmbrd1 Hmgn1 Eci3 Apoa1 Uqcc2 Selenow Pah Actr10 Dpp4 Lcn2 Rarres2 Nlgn2 Acsl4 Phlda3
Sc5d Anxa5 Glmp Orm1 Cd302 Vps9d1 Spcs3 Zeb1 Npc2 Mgst1 Clu Ltap1 Gfer Cacul1 Cops6 Dnpep Prodh2 Rbm8a Eif5 Yipf1 Dhrs1 Cnot7 Gusb Msmo1 Rab6a
Lurap1l Pcbp1 Psmb3 Nqo1 Dnajb9 Skap2 Aasdhppt Pole4 Tmem43 Mpc1 Acadvl Ppp1cc Psmb9 Prdx1 Galnt2 Odc1 Gars1 Ephx1 Gspt1 Ppm1a Egln1 Vps72 Rbis Commd8 Canx
Ddi2 Ptpn21 Sft2d1 Mta2 Lamp2 Cdk11bl1 Ubl4a Atp1b3 Sigmar1 Acadl Sod2 Yipf5 Tfam Lyar Chmp5 Psmg1 Mtmr2 Map3k12 Ugdh Mrpl11 Pelo Ppp1cb Grhpr Cavin3 Kgd4
Eef2 Hnrnpm Alg5 Txndc12 Banf1 Hsd3b7 Gamt Atp5f1c Rida RGD1561181 Msl2 Vtn Plin3 Rnase4 Selenof Copz1 Zmat2 Plbd2 Akr7a3 Azgp1 Fcf1 Rpsa Srsf11 G0s2 Usp33
Cand1 Pnp Cd63 Dazap1 Atp5f1d Armc10 Arl6ip5 Trappc1 Magt1 Gadd45a Ube2g2 Pdlim5 Jtb Bag1 Atp6v1f Wfdc2 Cisd3 Bmp1 Arl8b Cyp2c22 Ubqln1 Fgb Sub1 Lman1 Mrps24
Tmem222 Tln1 Wdr18 Trappc2l Ip6k1 Ptgr1 Rnpep Ddx50 Ube2f Palm2akap2 Mrps7 Abhd17c Plaa Ammecr1l Carhsp1 Dgat2 Hnrnpk Cstb Cyp2e1 Sccpdh Serpinb9 C1h11orf58 Tmem9b Mterf4 Rab17
Mrps12 Mat2b Mfge8 Spns1 Tes Trim27 Pef1 Havcr1 Dnajc3 Psme2 Txndc15 Hspe1 Reep6 Cdipt Apoc1 Mgat1 C18h18orf32 Polr2f Serping1 Cyp2c6 Naxe Ovca2 Hp Pecr Nomo1
Rnps1 Eif4ebp1 Itih3 Tmem248 Copa Sec11a Mrpl18 Vdac2 Srd5a1 Cope Npm1 Pitpnb Nedd4 Litaf Vegfa Nfe2l2 Exosc4 Proc Wdfy1 Glod4 Tsc22d4 Mrpl15 Actl6a Ndufb8 Mrps5
Cyp51 Zfp330 Manbal Ak3 Nit1 Perp Nxt1 Wdr12 Dram2 Clp1 Trappc5 Tubb5 P4hb Ywhah Cox7a2l Rps3a Tmem14c Erlin1 Ncln Prr13 Grpel1 Bri3 Serpina10 Bud23 Pawr
Rnf128

Gene list: Colchicine-1000 uM in DMSO-Rat-Primary rat hepatocytes-0.67d
